CPC016 MCF7 24H-methyl 2,5-dihydroxycinnamate-10.0
Homo sapiens, Enrichr library LINCS L1000 Chem Pert

Set type: genes differentially expressed after treatment with a drug or compound
Resource: https://clue.io/

Up-regulated or higher (59):
CREB1, CTSL, MEAK7, LOC145678, CDHR1, PLPBP, NRG1, UBQLN2, CAPG, CYP2E1, TOX4, ACAA2, DTL, CCND2, SLC14A2, ZNF10, CDKN2D, SYNGR3, HTR5A, MTMR7, EDEM3, PIGB, CLDN7, DMWD, BCR,
ABCF2, BCLAF1, FSD1, PTK2B, SH3BP5, EPOR, ARF6, ABI2, OGFOD1, LDLRAP1, ALG12, ATRAID, COPZ1, DKFZP434A062, HAVCR1, ATRX, ALDOB, ERLIN1, AKIRIN2-AS1, SPDL1, AKR1A1, C3, CLCNKB, IFRD1, ARF4,
ENDOU, ID3, PIGF, TCP11L1, CYP51A1, COMMD8, DAPK1, ATG12, DKK3

Down-regulated or lower (17):
ASS1, SYPL1, LSR, CD3G, CYP1A1, ACOX3, ADAMTS7, GOLGA1, RALA, RAB31, DUSP3, WASF3, GAP43, ENPP1, CSNK1D, CES3, BABAM2
